# CPC007 HA1E 6H-fu jmbii227b-10.0

Organism: Homo sapiens
Source: Enrichr library LINCS L1000 Chem Pert
Set type: genes differentially expressed after treatment with a drug or compound
Resource: https://clue.io/

Up-regulated or higher (35):
MAPKAPK5-AS1, PCMT1, ALDOB, HSPH1, CSN2, DTNA, CLDN7, TLR4, SYNGR3, GOLGB1, S100A13, AKIRIN2-AS1, CBL, CBFB, ILK, CAPRIN1, SMC1A, HEG1, CCNF, UTP25, ZNF287, POLD4, CASP1, DAP, APOF,
PTK2B, GNAI2, HAVCR1, ERLIN1, TFDP1, GP2, ATAD2, DENR, NXT1, ASPH

Down-regulated or lower (68):
PPP1R14B, MARS1, CPOX, ELAVL1, ETAA1, C2, DTX2, HTR5A, SERPINB13, ALDH3B1, AKT3, WSB1, ADH5, CEP170, ANGPT2, SOX11, APOC4, MEAK7, BRCA2, ASGR2, INO80B, IL22RA1, CD27, CALM1, TOR1AIP1,
COPS8, TSKU, FAM182B, ALX1, ZNF443, ATXN10, PVALB, AOX1, ARID5B, AP2S1, EHMT1, CACNA1G, CHKB, NRXN2, MYO1F, BRD3OS, CD320, GMDS, GMFB, RREB1, ZNF362, ENPP1, CCL5, OPLAH, CTSE,
RAP1GAP, ADCY9, REEP4, CDC14B, ATP5MG, CLEC1B, NQO2, HLA-DRA, IER3IP1, NR2E3, NPEPL1, COL4A3, PSG3, RPA1, ITPR1, CDC45, AKAP13, TEX41
